Set: BRD-K39140255
Species: Homo sapiens
Database: Harmonizome dataset LINCS L1000 CMAP Chemical Perturbation Consensus Signatures
Set type: small molecule perturbation
Association: gene-small molecule associations by differential expression of gene following small molecule perturbation
Measurement: gene expression by L1000 assay

Increased expression (186):
FADD, NDN, ARL6IP4, DHX35, GSTK1, NTS, POLR2C, NMBR, PRORP, MRPL11, SNRNP40, PARL, COPS6, RFC4, AOAH, FMO3, PDE6B, PSMD9, FOXF1, MYL6B, NR1H3, MRPS27, MRPS34, F2RL3, PTPRCAP,
TSR3, CYP7A1, TNFSF10, GPR20, PSMB2, SMARCE1, TRIM48, ASB13, RTP4, ING4, DYNC1LI2, PIBF1, SF3A3, BCL2L10, WSCD2, CHCHD3, MRPS22, H3-4, COQ9, CZIB, ZMYM4, NECAP2, TMEM39B, F2RL2, ECI1,
FGF23, OSGEPL1, NTF3, DNAJC7, CHRNA1, MYCBP, ARHGAP22, MASP2, BABAM1, IGSF6, PFN1, TFEC, SSB, IFNA7, USP13, EVA1B, MEFV, GYPC, ATP1B4, BCCIP, TMEM204, GPR45, IL19, PGAP3, PAX2,
CCND1, MAIP1, ZNF154, MTNR1B, GOLIM4, DDX47, UTP25, PSTPIP1, MAGEF1, MRPS15, MEOX1, ABI3BP, STUB1, FCAR, SECTM1, TMEM186, MCRS1, SLC52A1, OR7E24, SCAND1, PCBP4, FASTK, NRIP2, CCHCR1, TAS2R14,
PTPRN2, INCENP, PFDN5, NEB, IFNA6, PSMB10, ABCG2, MSRB2, KCNJ12, SLC28A1, LHPP, HHEX, NAALADL1, WDR18, EIF2B5, USP14, NIF3L1, LATS1, HFE, ABT1, DDX23, TBL1Y, MRPL16, GSTCD, COPS7A,
NDUFS4, LSM7, CXCR4, NALF1, PRKACB, PSMD3, TMEM143, ZNF835, NKIRAS2, NME3, PDE3A, ERLIN1, SNRPD1, MS4A2, THNSL1, INTS9, PDLIM4, IMPG2, NELFE, HBZ, TARBP2, TARS2, MYLK, NOL10, MRPL22,
IFT38, NPVF, F10, UBE2I, JUN, C1orf54, NDUFB2, POU4F2, ABCB11, MRPS30, DNAH2, LARP4B, MPG, CCR2, MAPK14, COA4, EFEMP2, IFNA4, GPR3, RFXANK, GS1-600G8.3, TNS2, GNL3L, SNRNP25, LRP5L,
B9D2, THNSL2, DNPH1, DERA, UMPS, MROH9, ATPAF2, GRM4, ARL2BP, XPA, MYDGF

Decreased expression (192):
TRIB1, HECA, ACBD3, LZTS3, MEF2A, FZD3, SLC39A14, HIVEP1, SPAG1, KIF21B, DPYSL2, SEC23B, NEDD9, IFRD1, ATF4, CSNK2A1, MAP3K9, GDPD3, CDK5R1, TUFT1, EGR3, SEC31A, RUFY2, LRRC8E, APOD,
SPAG9, TMPRSS2, OSBPL2, SLC19A2, PITPNB, ELL2, ABCA5, SH3BP5, TYK2, PGK1, SLC7A1, ENTPD6, ACSL1, NEDD4L, HSPH1, TTC3, GFPT2, DUSP9, DCAF4, PYGB, TSC22D3, FAM131B, TAB2, NFATC2IP, GAPVD1,
PANK3, SBF1, SIN3B, SLC16A10, DDIT4, TLE3, MIA3, NPIPA1, RAB17, PAK6, PDCD4, GPR137B, PKD1P1, ATP8A1, PER1, MIR22HG, SLC7A5, IQGAP1, KLF10, FOSL2, GSTM2, JAG1, BZW2, GOLPH3, PPM1B,
RALGPS1, RIMS3, SMG7, HOXB13, PLEKHM1, MTMR3, LGALSL, NRBF2, ZNF177, RNF38, PFKFB3, ALDH5A1, ACSL3, UBXN2B, CLIC3, EGR2, TARS1, GSPT1, NOL4, STK38L, ALDH7A1, SLC1A5, FARP2, AACS, DAAM1,
ULK1, RORA, SH3GL3, NCK2, KLHL25, PIM1, IQSEC1, SLC25A44, GSTM1, BTBD18, MNT, PHLDA2, COBLL1, CRYBG1, UBAP2, TM9SF2, PLPPR2, ZNF337, PABPC3, NFIL3, AGO2, SPTBN2, PANK2, BACH1, CYP51A1,
DZANK1, DUSP8, CDKN1A, CLN3, CD55, KLK11, GLI3, RCAN1, CHKA, MAP3K3, OTUD4, IRF4, KIF16B, TUT7, PSMG1, CDC37L1, DDRGK1, FAM3C, QKI, GPRASP1, ADIPOR1, IL1R1, MAPK1IP1L, AHI1, TBPL1,
TFRC, PELI1, SAP30L-AS1, DOCK4, CEMIP, ARID5B, FKBP1A, PROSER1, SC5D, RAPGEF2, MYO5A, SULT1C2, LPIN1, TANC2, RBM25, IDH3A, ATP2B2, ATXN3, HPSE, TRAPPC10, NTRK3, SCN3B, PFKFB2, DCX, UGDH,
RANBP2, HOXD3, RGS7, CHSY1, PKIA, UBA1, SPATA2L, SND1, HSP90B1, NDRG1, RB1CC1, ZNF529, AGFG1, EPB41L4B, IL13RA2, LDLR, KDELR2
